RIPK2 knockdown 96h A375
Homo sapiens, Enrichr library L1000 Kinase and GPCR Perturbations

Set type: genes differentially expressed after knockdown, knockout, mutation or overexpression of the named gene
Resource: https://clue.io/

Up-regulated or higher (300):
ABHD6, ACVR1B, ADRA1A, AGGF1, AGPAT4, AHI1, ALX3, AMPD3, ANKRD40CL, ARHGEF38, ARSD, ASB1, ASCL3, ATOH1, ATXN7L1, AVPR1A, AVPR2, BAZ1B, BBS9, BCL3, BCOR, BEGAIN, BFSP2, BLTP3B, BMP15,
BRD4, BTF3P11, BTRC, C13ORF41, C1GALT1C1, C5AR2, CANT1, CAP1, CBFA2T2, CCDC134, CDK2, CFAP46, CHD4, CLSPN, CNR2, COL19A1, COL5A3, CRACDL, CRYAA, CSHL1, CSNK1D, CSNK1E, CSRNP3, CTAGE11P, CXCL2,
CYP2U1, DCC, DLG2, DNAJC3, DNMT3L, DOP1A, DRD3, EFNA2, EFNA5, EHD1, EIF4E2, ENTPD7, EPM2A, ERAP1, ESRRB, EXOC6B, FAT1, FBXW10B, FBXW4P1, FCGR1A, FFAR3, FGF18, FGF22, FUT9, GABRA4,
GALR2, GCNT4, GHR, GLP2R, GOSR1, GPATCH2L, GPATCH8, GPR173, GPR22, GPR75, GRIA1, GRIA4, GRID2, GRM5, GTPBP1, GUCA1A, GUCY1B2, GUCY2F, H2BC15, H3C11, H4C13, H4C7, H6PD, HAS1, HCG4,
HES2, HIVEP1, HK3, HOXB8, HOXD12, HRH2, HTR2C, HTR7, ICMT, ID2, IER3, IFNA1, IGHA1, IL12RB1, IL1B, IL23A, IL24, IL36R, JMJD6, KCNA1, KCNAB1, KCNE1, KCNIP2, KDM6A, KDM6B,
KHDRBS1, KIF25-AS1, KISS1, KLF12, KLHL35, KLK15, KRT36, KRT9, LAMA1, LAMB4, LGALS13, LILRB5, LNPEP, LOC100093698, LOC100287483, LOC100294145, LOC257152, LOC729164, LRTM1, LZTS1, MAP2K3, MAP3K13, MAPK4, MARK2, MBL1P,
MC3R, MEAK7, MECP2, MED14, MEP1B, MGC2889, MIR622, MKRN3, MLLT1, MOGAT2, MON2, MTHFR, MTMR7, MYEF2, MYF5, NAA60, NAG18, NDUFAF5, NECTIN2, NEU3, NEUROG3, NFKB1, NFKB2, NFKBIA, NFYC,
NKX3-2, NOL10, NOTCH3, NOVA2, NPBWR2, NR2E3, NR4A1, NR4A3, NR5A1, NRDE2, OPN1SW, OPRPN, OR11A1, OR1G1, OR2H2, OR3A1, PACC1, PAK4, PAX4, PCDHA3, PCDHA6, PCDHGA1, PCDHGA3, PCDHGC3, PCLO,
PDPK1, PDZD7, PITPNM3, PLA2G2F, PLAUR, PLEKHF1, PNPLA2, POLDIP3, POU3F3, POU6F2, PPARA, PPBPP2, PPIL6, PPP1R14D, PPP4R4, PRAMEF12, PRKCG, PSMD9, PTGS2, PTPN1, PTPN21, PTPRA, PUF60, PURG, PVT1,
PWAR5, RAB2A, RAB40AL, RAP1GAP, RAPSN, RASAL2, RBBP9, RBM7, RCVRN, REL, RIMS3, RIPK4, RPN1, RPS6KA6, RYR2, SAA3P, SBF1, SBNO2, SEC14L3, SGCD, SLC19A4P, SLC25A4, SLC25A44, SLC2A4, SLC52A1,
SLC8A1, SMARCB1, SNTG2, SOCS3, SPEF1, SPIDR, SPOCK3, SPTAN1, STXBP5L, SUPT5H, TACR1, TECTA, TEF, TERF1, TGS1, THAP3, TLL1, TLN2, TMEM33, TMEM39A, TNFRSF4, TNK1, TNN, TP73, TRIM10,
TRIM3, TRIM48, TRPC5, TTC21B, TULP1, TXLNG, UBE2O, USP22, VDR, VENTX, VWA7, WDR33, WIPI2, WRNIP1, XIST, YTHDF3, ZNF224, ZNF440, ZNF460, ZNF654, ZNF75D, ZNF780B, ZSCAN2, ZXDB, ZZEF1

Down-regulated or lower (300):
RPS14, GP6, DPF3, R3HDM1, FAH, CCT8L2, NT5M, RGS6, ECH1, DGCR5, SLC14A2, PLA2G3, MAN1A2, RPS27, POU4F2, OR7A17, CT55, INVS, ABCG4, HTR6, RPLP1, AGTR2, HSPA1L, OSGIN2, LY6G5C,
PLSCR2, ZNF280B, ZFR2, TEX261, CCL16, LHX5, LOC730227, SNCA, PTCH2, HOXA6, GSG1, LINC00474, HOXA3, ELP6, SOX2, RXRB, KRTAP1-3, GABRG3, STUB1, CDK10, CFAP70, PROP1, RERE, CACNA1I, CNGB3,
SNX29, SOX30, PPP1R2C, POM121L9P, MKRN2, HAP1, ZFP64, OPRL1, SQSTM1, SUGP1, GPATCH4, TSPY1, PRPH2, ULBP1, MAGEB4, SLC25A10, LIMD1, TRPV5, RTF2, ACSM1, IMPG2, DBF4B, CLDN18, GPR135, CAPN11,
SIRPB1, LOC100130741, TULP2, CABP5, PSORS1C1, GNAT1, KCNAB3, PRM1, CCDC82, WSCD2, NRDC, RPL9, CCDC85B, GJC2, PAPPA2, TUBB1, TAS2R8, LOC647070, CIITA, RASSF8, NDST4, TTLL3, PCDHA5, INPP4A, ZNF335,
SYCP1, NME8, RPS19, PRPS1L1, RBMXL2, NEUROD2, BLVRA, IKZF4, CRH, RXFP3, LDHAL6B, AMELY, OAZ3, B4GALT7, PDE11A, ZSWIM1, BCL2L10, KYAT1, B4GALNT1, RSU1, IFNA6, ADAM18, CTAGE1, ADAMTSL4, TRAV8-3,
LINC01565, CCR4, GOLGA6A, RPLP0, TCP11, RPL32, HTR2B, PIWIL1, DNAAF8, TADA3, S1PR2, GPR50, GTF2A2, GJB4, SCAND2P, ATG10, FSCN3, DKFZP434A062, RPS10, GORASP1, FN3K, SLC25A31, RPS4X, RPL12, TJP1,
POLR1C, POU6F1, CCDC86, GLRA1, CRYGC, C22orf31, PHAF1, NLRP1, CAPN7, AMOT, AKAP3, PPM1G, MASP1, ULK4, ADAM20, LYZL6, NPAS3, KIR3DX1, CYLC1, CSNK1G1, UBQLN3, ZNRF4, PSMB10, TIMELESS, NUP188,
BTG4, DDX4, MTNR1B, TAS2R7, GRIN2B, GRK4, CCDC87, SLC25A21, SSX7, CYLC2, GSN-AS1, RPL27, CNTN6, ROM1, KALRN, CBL, SNX6, ARR3, P2RX1, SLC2A8, HEMK1, MRPS16, CST8, UTS2, B4GALT2,
ASIC2, PMS2P3, GLI1, ASAP1, POMT1, SLC8A2, GPR45, ARHGEF15, UCP3, TRAF3IP3, TBX6, CT62, SBSPON, CCDC70, SHCBP1L, SLC6A7, FHL3, ZNF821, PGK2, TAS2R16, ZNF471, RPS13, CANX, KRT83, ZNF484,
HDAC6, SLC19A1, TSBP1, PKD2L1, PIDD1, RABL6, GLP1R, RPS18, LOC400084, MTMR8, AKAP4, ADCY10, AAK1, NEURL1, HIGD1B, DRICH1, RPL21, ADAM3A, CRHR1, DNAH3, CABYR, GNAS, LINC00837, TTC22, OTUD7B,
RUNX2, RPL35A, KRT38, UBXN1, RRH, NENF, MBD5, LOC100130331, SCMH1, SLC4A5, ACSBG2, DNAH2, MYCNOS, PLCB2, SMIM2, RPS4Y1, KRT37, RHEB, CCIN, IRGC, NUDT7, EFCAB6, RPS29, TCL6, PRUNE1,
PCDHB1, SLC5A7, AMBP, GK2, NKX2-8, TNP1, MAN2A2, KDM4D, TLX1, PAFAH1B2, RGSL1, CFAP74, RPSA, RPL7A, ZNF76, ACRV1, FAM182B, CNGB1, ART1, HCN4, VPS13D, RAB26, ZNF671, SLC66A3, BTNL2
